Set: Klf15 KO mouse GSE53231 sample 446
Species: Mus musculus
Database: Enrichr library Gene Perturbations from GEO
Study: GSE53231
Set type: genes differentially expressed after knockdown, knockout, mutation or overexpression of the named gene
Resource: http://www.ncbi.nlm.nih.gov/geo/

Up-regulated or higher (286):
3930401B19Rik, A430005L14Rik, Adam9, Adamts1, Akap12, Aldh1a2, Alox5ap, Ampd3, Ankrd10, Ankrd13c, Anp32b, Apex1, Arf6, Arpc2, Atf3, Azin1, Bag1, Bcl3, Bcr, Btg1, Capg, Casp4, Casp8ap2, Cav3, Ccl12,
Ccl17, Ccl2, Ccl6, Ccl7, Ccn2, Cd14, Cd24a, Cd44, Cd52, Cd53, Ch25h, Chd6, Chil3, Cks1b, Clec4d, Clec7a, Cmtm6, Coro1a, Cpeb2, Creld2, Csf2rb2, Cstb, Ctla2a, Ctla2b, Ctps1,
Ctss, Cxcl1, Cxcl14, Cxcl2, Cxcl5, Cyb561, Cyrib, Cytip, Dbr1, Ddx21, Ddx39a, Dram1, Eef1b2, Egr1, Egr2, Eif1a, Eif3i, Ell2, Emp1, Emsy, Ereg, Exosc8, Fam13b, Fcgr1, Fem1b,
Fhl1, Fos, Foxn2, Fpr2, Fstl1, Furin, Fxyd5, Gadd45a, Gadd45g, Gas5, Gm13889, GM19420, Gm19579, GM20253, Gm5526, Gm5879, Gm6788, Gm7536, Gm8203, Gm9790, Gnl2, Gnl3, Grwd1, H2-Q7, Hbegf,
Helz2, Hp, Hspa1a, Hspa1b, Iah1, Icam1, Ier2, Ier3, Ifi204, Ifi205, Ifi211, Ifitm1, Ifrd1, Il33, Il6, Itgb2, Klhl2, Laptm5, Larp4b, Lcn2, Leng1, Lgals3, Lilrb4a, Llph, LOC100504949,
LOC100505062, Lrg1, Lrrc8a, Lst1, Lyz1, Lyz2, Mapkapk5, MARC2, Mcub, Mical1, Mid1ip1, Mmp3, Mndal, Mob1b, Morf4l2, Mrpl13, Mrpl52, Ms4a4c, Ms4a4d, Ms4a6d, Mt2, Mvp, Myh7, Myl7, Myo9b,
Naf1, Ndufa2, Nfil3, Nfkbiz, Nipsnap2, Nme1, Myc, Nppa, Nucb2, Odc1, Ofd1, Osmr, P2ry6, Paf1, Pawr, Pde4b, Pdgfa, Pdgfc, Pdpn, Pgd, Phlda1, Phldb2, Plac8, Plin2, Plscr1,
Plscr2, Polr2l, Ppbp, Preb, Prg4, Prmt2, Prr13, Psat1, Ptgds, Ptgis, Ptpn2, Ptprc, Ptx3, Rab29, Rab6b, Ran, Rasl11b, Rb1, Rell1, Rexo4, Rgs19, Rnf115, Rnpc3, Romo1, Rpl14,
Rpl17, Rpl3, Rpn1, Rps21, Rrad, Rras2, Rrp12, Rrp15, Rwdd1, S100a10, S100a4, S100a6, S100a8, S100a9, Saa3, Sat1, Scgb3a1, Sdc4, Sec11c, Serpina3n, Serpine1, Sertad1, Spp1, Skap2, Slc15a3,
Slc2a1, Slc38a2, Slc39a1, Slfn4, Snhg1, Snhg5, Snhg6, Snhg8, Snord47, Snrnp40, Snrpa1, Snrpe, Snx17, Socs3, Spcs3, Speg, Sptlc2, Stbd1, Syt12, Tbc1d24, Tdg, Tfpi2, Tgfb2, Tgfbi, Thbs1,
Thbs4, Timp1, Tkt, Tlr1, Tmbim1, Tmed9, Tmem51, Tmx1, Tnc, Tnfaip6, Tnnt1, Tor2a, Trub2, Tstd2, Ttc13, Tuba1a, Tuba1b, Tuba1c, Tubb2a, Tubb2b, Tubb6, Tyrobp, Uap1, Uba2, Ube2r2,
Uck2, Ugdh, Usp53, Vasn, Vegfd, Vps37c, Wdr75, Wsb1, Xirp1, Ywhaz, Zcchc7

Down-regulated or lower (314):
Sgms1 Hspb7 Ranbp9 Acot2 Tbx5 Arf1 Sqstm1 Gstm1 Alkbh5 Tiprl Gcdh Prps1 Isca1 Add1 Pfdn1 Tecr Tnrc6b Tspyl1 Pdia3 Oaz2 Ak3 Cpd Pm20d1 Selenbp1 Ckap5
Epn2 Pde7a Lgals9 Csnk1e Rtn2 Scn5a Rgs2 Pik3r1 Ppil2 Bdh1 B3GNT1 Znfx1 AA407107 Get3 Cavin2 Dctn1 Slc2a4 Slc27a1 Psme4 Rnf13 Zfp386 Rab3a Msn Srsf5 Cygb
Ano10 Asb8 Gpcpd1 Gphn Ednra Pten Adra1b Sorbs1 Cacnb2 Ccndbp1 Fli1 Hccs Kpna3 Fastk Vegfb Emcn Akt1 Fbp2 Slc38a3 Ube2d1 Kyat3 Fah Suclg2 Hadha Arhgap20
Arhgap10 Nampt Rab12 Atm Adhfe1 Prdx6 Myh6 Gstk1 Acox1 Prnp Got2 Plbd1 Plpp7 Tfb2m Bcat2 Cops6 Rbm6 Aplp2 Akap1 Bsg Islr Ogn Ppp1ca Pfn1 Pef1
Got1 Pkia Cd34 Psap Ptgr2 Pcmtd1 Eif4a1 Tcim Kif21a Gorasp2 Cpt1b Acot1 Tmem38a Pcp4l1 Gucy1b1 Cep85 Serinc1 Enpp5 Kcnj11 Ccni LOC100047604 Fxyd1 Tomm40 Ttc1 Rad23a
Pfkfb1 Ppp4c Babam2 Tcf25 LOC100045796 Cmtr1 Dynlt3 Ppargc1b Tns1 Dync1li1 Prmt5 Sod3 Fzd4 Pcmtd2 Diaph2 Sars2 Hk1 Myl9 Galnt2 Malat1 Pln Swi5 Ctsf Itga6 Ivd
Dusp18 Npc1 Atp8a1 Pde4dip Aldob Map3k4 Gata6 Gata4 Tpr Sparcl1 Pde2a Klf15 Rraga Cd99 Fitm1 Pxmp2 Rabac1 Stom Prpf8 AY036118 Klhl24 Pecam1 Slc29a1 Kcnip2 Gabarap
Mcrip2 Dcakd Shank3 Map3k5 Rsl1d1 Mef2a Abca2 Ifngr2 Abcc9 Ralgapa1 Gna12 Mlycd Ppara Apbb1 Ucp3 Fbxo8 Tle5 Aldh4a1 Dgat2 Apoe Fbln1 Rab18 Igf2r Rarb Neo1
Sec14l1 Sirt2 Aqp1 Slc46a3 Ulk1 Ppargc1a Rgs5 Herpud1 Tmem242 Mccc2 Aldh6a1 Amd1 Itgb1 Coro6 Ddit4 Echs1 Rbpms S1pr1 Pex19 Lipe Csde1 Sgta Ank Pdha1 Mef2c
Txnip Sgca Pdk2 Anp32a Trim35 Rnf167 Rhoj Acsl1 Creg1 Hdac11 Zfyve21 Efnb3 1110004F10Rik Ctnnb1 Vps72 Tmcc3 Acaa2 Psmd8 Retreg1 Dbt Idh3a Lum Pcyt1a Zfp445 Kif13a
Bach2 Jph2 Ift70b Lgals3bp Fbn1 Bckdhb Rbl2 Hmgcs2 Slc25a42 H1f0 Pcsk6 Mlf2 Synpo2 Ehhadh Bicd2 Snrpn Ppp1r3c Smyd1 Dcn Ahcyl1 Cd59a Sp3 6720475J19Rik Tsc2 Trmt5
C1qa Mxi1 Nedd4 Ccnd3 Rasal2 Lgals4 Zbtb20 Isoc1 Fbxo32 Dag1 Pknox1 Plekhf1 Phospho2 Gstm2 Lims2 Ltbp4 Ldb1 Lpcat3 Rhob Tmbim4 Slc25a13 Nudcd3 Laptm4a Eif5a Lgals8
Rbfox1 Pccb Mrpl9 Usp8 Slc25a11 Cul3 Pja2 Bcam Pin1 Fam81a Lims1 Pum1 H2ac23 Immt
